# SLC45A3

Organism: Homo sapiens
Source: Harmonizome dataset LINCS L1000 CMAP CRISPR Knockout Consensus Signatures
Set type: gene perturbation
Association: gene-gene associations by differential expression of gene A following perturbation of gene B
Measurement: gene expression by L1000 assay

Increased expression (250):
MAMLD1, KRT17, MT2A, COQ8A, TSPAN13, SLPI, TACSTD2, TM4SF1, IGHMBP2, SLC25A14, ANXA3, SFN, XIC, S100A2, PTK2, DNAJA3, CLDN1, MT1E, BST2, GOLGA8A, SNX11, TIMM22, HOPX, KRT18, LDOC1,
CCR7, CXCL9, GZMB, KAZN, MYH10, HMGN3, MT1H, MXRA7, ARMCX3, KRT7, GBP1, PCLAF, ENO3, SFTPB, ACSL1, GPR171, MT1HL1, PDGFC, S100A4, CXCL10, HTATIP2, CDKN1C, COL4A5, APOBEC3B, MMP1,
FASN, TNFSF10, DAPK1, TJP2, EEF1A2, SLC39A6, TIMM17B, CD70, KIF20A, OXTR, SPRR2B, MET, SHCBP1, GAPDH, KRT5, DHRS2, HS3ST1, MICALL1, MTA1, SIRT3, CXCL8, SEC14L1, PLAAT3, ZDHHC11, LYZ,
SACS, NXN, CDR2L, KRT14, TNFRSF10B, ARMCX6, KLC1, SFRP1, ARHGAP29, RPS27L, TGM3, PPP1R1A, TGM1, BEX1, EXOSC4, SLURP1, RSRP1, CCNA2, TXNIP, SERPINB2, CRCT1, CCND2, C1QL1, ACADVL, VCL,
REC8, RPS26, FSTL1, PFKM, LUC7L3, GAS1, NOTCH2NLA, AMDHD2, RPL10, SIDT2, JMJD6, BEX3, CMTM6, LAMC1, ZCCHC24, CDH2, MEIS1, VAMP7, RXRA, CRIP2, F2R, C11orf21, LAMP2, KPNB1, GSTM3,
COL18A1, HMG20B, RAB20, CBX1, FLRT3, HSPB8, CAVIN2, FASTKD5, MAGEA1, HSP90AA1, ELK3, GNAS, FAM50A, GALNT14, KRT16, P4HB, SERPINA1, ADGRG6, TNNI2, SNX10, CCNL2, MAGEA3, PFN2, TESC, PLIN2,
ABCA7, NPLOC4, FHL1, CKM, PRKCZ, ACTN4, FOLR1, LEPROT, RFX5, HSPA1A, NSD2, PYGL, CD40, UPK1B, TNK2, USP13, SMARCA1, GULP1, COL4A2, CARD8, KCNJ16, RTL8C, SGCB, BPIFA1, IDO1,
CDKN2C, RHOA, SPRR1A, PNISR, DYNLT1, CRY1, EGR1, UPF3B, PLIN1, ID1, WARS1, AGRN, FGFR1, CTSL, TSC22D4, PGGHG, MT1F, ARID4A, SEC11A, CCNE1, CRNN, NPY, PLOD1, BCAR3, DIO2,
SERPINB9, P3H1, FANCL, MT1G, BTBD3, TAP1, MXD4, PRSS1, BATF, AKAP7, MAGEA12, LIPE, GOLGA8H, TYK2, H3-3B, DENND5A, TNFSF9, PLSCR3, PLS3, PHB1, LDHB, TM4SF4, ORC6, FMO2, AAMDC,
PER1, CYP1A1, CHSY1, SFTPA2, ZNF185, INPPL1, OAZ1, CSNK1G2, ADAMTS1, POLR2E, HLA-DRA, SUCO, ADGRE1, PXDC1, PSMD10, FKBP11, ZDHHC7, MTMR1, TBC1D9B, ADIPOR2, SLC75A1, PGS1, SNRPB, FAM30A, SEC24C

Decreased expression (250):
RPS4Y1, USP7, FCGBP, TMEM158, RNASE6, CHEK2, GLOD4, OLFM4, HSPA2, SLC26A3, MUC2, GPX2, TOX3, CD1E, MMP12, FABP1, KCTD12, CLCA1, CARMIL1, KRT20, EIF5A, AOC1, ZG16, GREM1, ROBO1,
THBS2, CEMIP, CLCA4, CEACAM7, SEMA3C, S100P, SERPINF1, ETHE1, CCL20, SLC16A1, ESRP1, MYB, IL33, IFNGR1, CHGB, FRZB, IKBKE, EIF2S3, CA12, RARRES1, PLN, ABCG2, BHLHE41, PLPP3, HMGCS2,
TSPYL5, YWHAH, DCLK1, NRN1, SPARCL1, SHB, PTPRO, UGT2B17, LEFTY1, ZNF395, SPINK4, CDH17, HSD11B2, SFRP4, RUBCNL, GPA33, MS4A12, MYH11, HTRA1, CLDN8, AQP1, LCK, SRD5A1, COL6A3, NRCAM,
CA4, AUTS2, CAMK2N1, CD52, SATB2, MAP7, PUF60, TRAF5, RGCC, RGS10, CA2, CYBB, NEFH, FAR2, NOX1, STMN2, LPAR1, GAS6, GLUL, CD1B, SERINC5, ITM2C, ZIC1, DNMT3A, CALB1,
MREG, LGALS4, GSR, RNF125, NFASC, PCP4, PER2, RTN1, NPIPB3, ACOX2, CELSR1, MEP1A, MFAP5, PID1, TMEM176B, DIPK1A, MOXD1, RAPGEF5, NT5E, SLC5A6, CIAO3, IFI6, TRIM14, FZD5, TPST2,
HLA-DQA1, MAN1A1, CORO1A, TPD52, KLF4, LSM5, KIAA0930, SYT1, SELENBP1, EMX2, H2BC5, CCR2, IL7, GPM6B, PYCARD, INSM1, C1S, CLIC5, HSD17B6, PADI2, ANGPT1, DDX11, FZD10, C14orf132, STEAP3,
CD9, EPHX2, GPM6A, FAIM2, DCN, AEBP1, MAN1C1, SSR3, DEPTOR, FCER1A, CCN5, ITGA4, MUC4, RCBTB2, IGFBP6, ARNT2, NKX3-1, MAF, IGFBP2, VEGFA, TMEM176A, NEBL, MARCKS, TRIM36, TDP2,
ADH1B, SLC7A7, ADORA2B, FGL2, AP5M1, CHP2, SLC39A8, PCK1, OSR2, CHST1, FYB1, ST14, HPGDS, UBE3A, SULF1, CTSS, CRYBG1, CD36, TFCP2L1, CASP2, COL1A2, SMAD2, CEL, MFHAS1, FCGR2B,
CTNND1, COL3A1, PTBP3, ASS1, CPE, MBOAT2, DACH1, VCAM1, TMEM260, MAGI2, LRRC19, NDN, ZFAND1, TNFAIP3, DNASE1L3, ANK2, SOX9, PTK2B, QRSL1, CEACAM1, CLEC3B, ALDH5A1, RNASET2, HNRNPL, ADAMDEC1,
NDP, OLFML1, CTSK, COTL1, AQP3, DPYSL2, PPP1R14D, GRK5, CPA3, ST6GAL1, ADH1C, NTRK2, CNTNAP2, RSL1D1, CEACAM5, TSPAN7, RAP2A, TMEM50B, CDHR1, HEPH, GALNT12, CHI3L1, CDX1, ANG, RIMS3

Link: https://ncbi.nlm.nih.gov/gene/85414
